Organism: Homo sapiens
Source: Harmonizome dataset NIBR DRUG-seq U2OS MoA Box Gene Expression Profiles
Set type: drug perturbation
Association: gene-drug perturbation associations by differential expression of gene following drug perturbation
Measurement: gene expression by RNA-seq

Increased expression (2):
NDUFS4 RPS29

Gene list: CC-09-YG11_0.01uM
Dose=0.01uM, BPKDi, Protein Kinase D (PKD) Inhibitors targeting PRKD1, PRKD3, PRKD2 (Novartis, 46901383)
Link: https://pubchem.ncbi.nlm.nih.gov/compound/46901383
